# FADD

Organism: Homo sapiens
Source: Harmonizome dataset CM4AI KOLF21J CRISPRi Gene Perturbation Atlas
Set type: gene perturbation
Association: gene-gene perturbation associations by differential expression of gene A following perturbation of gene B
Measurement: gene expression by RNA-seq

Fas (TNFRSF6)-associated via death domain. The protein encoded by this gene is an adaptor molecule that interacts with various cell surface receptors and mediates cell apoptotic signals. Through its C-terminal death domain, this protein can be recruited by TNFRSF6/Fas-receptor, tumor necrosis factor receptor, TNFRSF25, and TNFSF10/TRAIL-receptor, and thus it participates in the death signaling initiated by these receptors. Interaction of this protein with the receptors unmasks the N-terminal effector domain of this protein, which allows it to recruit caspase-8, and thereby activate the cysteine protease cascade. Knockout studies in mice also suggest the importance of this protein in early T cell development. [provided by RefSeq, Jul 2008] (NCBI Entrez Gene Database, 8772)

Increased expression (191):
AKR7L, GLYAT, PNMA5, TM4SF20, RRAD, DAPP1, MUC5B, MTTP, FETUB, PRSS41, GLUD2, CTRL, ACTG2, HEATR9, OR4F17, PTX3, CELF6, IL22RA1, MAGEA2, PLCH2, ASB17, RSPO1, DOK2, CX3CR1, GNRH1,
BFSP2, GRIN2C, PRDM12, GALR3, GRP, RGPD4, PTGER4, NEU4, GRIA2, GABRA3, DIRAS2, ANKRD34A, CA9, ABCG5, NOTUM, SPACA3, SLC6A2, LRTM3, CAVIN2, SAPCD1, CMA1, TRPC7, SRGN, NUP37, ABCC12,
ASIC3, STING1, FAM237B, SPATA31H1, FAM240C, NOTCH2NLB, PRRT1B, ACP4, DNAAF6, MEIOSIN, P3R3URF, SHC4, OR10AG1, CELA2A, DTHD1, ACTL10, TBX20, TBX21, RAET1G, KLHL35, CD93, MYBPHL, PTPRC, EDAR, CDSN,
MIA, GDF10, TLR7, CYP3A4, LDHAL6B, IDO2, MEOX1, PARP3, HIC1, ITGAD, COX6A2, SLC11A1, SPATA4, PLET1, CYP1A1, GLOD5, CYSLTR1, CLRN2, EFCAB9, CLEC4G, CST9, CST1, CSTA, CEBPA, DYDC1,
CT55, CLIC5, EVPLL, MS4A7, OR52N2, GOLGA8R, GOLGA8N, SRRD, LMX1B, MGP, PHGR1, QRFP, IBSP, PRH2, MAGED4B, GFRAL, MORN5, PTHLH, UTS2B, TEX12, ANKRD20A1, TRIM29, NPR3, APOA5, LRRC74B,
PPP1R3A, ZPLD1, AQP1, PIK3R6, DUOXA1, RGS4, WFDC10A, NRGN, HTR4, ADAM29, POTEI, GREM1, ACKR2, FCGR3B, SPDYE4, CACNG3, CD34, TECRL, NR4A3, ATP6V0D2, WBP2NL, MGAT5B, MED13L, TRIM39, NICOL1,
PARP14, MON2, TMEM238, SECISBP2, PAX6, RPS8, RAPGEF3, CA11, ZXDB, NAPB, IFFO1, EDNRB, SNTG2, OIP5, CERS6, STAMBP, PWWP3A, MRFAP1L1, TARBP2, POLR2E, SPA17, PKIB, ZNF546, SEC61B, STARD3NL,
DPEP3, PKDCC, RNPS1, CPSF7, ITPRIPL2, LIG1, OSBPL5, RPL22, RPS16, CEP95, GLUL, SCART1, SPIN1, ITM2B, RBM22, CFL2

Decreased expression (102):
- SPATC1 (spermatogenesis and centriole associated 1)
- ZNHIT2 (zinc finger HIT-type containing 2)
- FAM131B (family with sequence similarity 131 member B)
- ZNF230 (zinc finger protein 230)
- SMAD2 (SMAD family member 2)
- IGIP (IgA inducing protein)
- LARP1B (La ribonucleoprotein 1B)
- CNTNAP3 (contactin associated protein family member 3)
- RAB8A (RAB8A, member RAS oncogene family)
- FOXJ1 (forkhead box J1)
- SCARA3 (scavenger receptor class A member 3)
- ZHX3 (zinc fingers and homeoboxes 3)
- DIO2 (iodothyronine deiodinase 2)
- GUF1 (GTP binding elongation factor GUF1)
- PATL2 (PAT1 homolog 2)
- ARHGDIB (Rho GDP dissociation inhibitor beta)
- TMEM217 (transmembrane protein 217)
- SFXN3 (sideroflexin 3)
- LKAAEAR1 (LKAAEAR motif containing 1)
- OC90 (otoconin 90)
- PTGER2 (prostaglandin E receptor 2)
- TDRD1 (tudor domain containing 1)
- SLC9C2 (solute carrier family 9 member C2 (putative))
- VCX (variable charge X-linked)
- HCST (hematopoietic cell signal transducer)
- KCNMB1 (potassium calcium-activated channel subfamily M regulatory beta subunit 1)
- SNAI2 (snail family transcriptional repressor 2)
- RUMY2 (RUMY family member 2)
- HES3 (hes family bHLH transcription factor 3)
- SLC22A14 (solute carrier family 22 member 14)
- PDGFRA (platelet derived growth factor receptor alpha)
- CFAP206 (cilia and flagella associated protein 206)
- TAFA3 (TAFA chemokine like family member 3)
- FOXN4 (forkhead box N4)
- MROH5 (maestro heat like repeat family member 5 (gene/pseudogene))
- MTMR11 (myotubularin related protein 11)
- ADAMTSL4-AS2 (ADAMTSL4 antisense RNA 2)
- PDE1B (phosphodiesterase 1B)
- JSRP1 (junctional sarcoplasmic reticulum protein 1)
- SERPINB4 (serpin family B member 4)
- CKM (creatine kinase, M-type)
- GCOM1 (GCOM1, MYZAP-POLR2M combined locus)
- AXDND1 (axonemal dynein light chain domain containing 1)
- TMIE (transmembrane inner ear)
- CD177 (CD177 molecule)
- RNF170 (ring finger protein 170)
- PCDHGB6 (protocadherin gamma subfamily B, 6)
- RASD2 (RASD family member 2)
- RASAL2 (RAS protein activator like 2)
- BRINP2 (BMP/retinoic acid inducible neural specific 2)
- ATP1A1 (ATPase Na+/K+ transporting subunit alpha 1)
- ZFYVE19 (zinc finger FYVE-type containing 19)
- SCML1 (Scm polycomb group protein like 1)
- TTC5 (tetratricopeptide repeat domain 5)
- NUDT9 (nudix hydrolase 9)
- UBE2K (ubiquitin conjugating enzyme E2 K)
- UGDH (UDP-glucose 6-dehydrogenase)
- PDK1 (pyruvate dehydrogenase kinase 1)
- DNAH10 (dynein axonemal heavy chain 10)
- IGSF6 (immunoglobulin superfamily member 6)
- ABI3 (ABI family member 3)
- EPPK1 (epiplakin 1)
- SEMA4D (semaphorin 4D)
- SIRAL1 (SIR2 antiphage like 1)
- TRIML2 (tripartite motif family like 2)
- CA4 (carbonic anhydrase 4)
- CEBPZOS (CEBPZ opposite strand)
- USP13 (ubiquitin specific peptidase 13)
- SEMA3G (semaphorin 3G)
- CD52 (CD52 molecule)
- GPR68 (G protein-coupled receptor 68)
- QRFPR (pyroglutamylated RFamide peptide receptor)
- EVI5 (ecotropic viral integration site 5)
- TOM1L1 (target of myb1 like 1 membrane trafficking protein)
- USP3 (ubiquitin specific peptidase 3)
- BAK1 (BCL2 antagonist/killer 1)
- TRIM38 (tripartite motif containing 38)
- SFXN1 (sideroflexin 1)
- SORBS2 (sorbin and SH3 domain containing 2)
- OFD1 (OFD1 centriole and centriolar satellite protein)
- SOBP (sine oculis binding protein homolog)
- SRSF11 (serine and arginine rich splicing factor 11)
- WDR89 (WD repeat domain 89)
- RALGPS1 (Ral GEF with PH domain and SH3 binding motif 1)
- TRMT10B (tRNA methyltransferase 10B)
- MMP3 (matrix metallopeptidase 3)
- KTN1 (kinectin 1)
- CYB5R2 (cytochrome b5 reductase 2)
- TECPR1 (tectonin beta-propeller repeat containing 1)
- KMT5C (lysine methyltransferase 5C)
- INO80D (INO80 complex subunit D)
- ARMCX3 (armadillo repeat containing X-linked 3)
- LIMS1 (LIM zinc finger domain containing 1)
- VTI1B (vesicle transport through interaction with t-SNAREs 1B)
- NPW (neuropeptide W)
- MED10 (mediator complex subunit 10)
- SPEN (spen family transcriptional repressor)
- SLC16A14 (solute carrier family 16 member 14)
- GEMIN4 (gem nuclear organelle associated protein 4)
- RBMS1 (RNA binding motif single stranded interacting protein 1)
- WNK1 (WNK lysine deficient protein kinase 1)
- COL1A1 (collagen type I alpha 1 chain)
